Organism: Homo sapiens
Source: Harmonizome dataset NIBR DRUG-seq U2OS MoA Box Gene Expression Profiles
Set type: drug perturbation
Association: gene-drug perturbation associations by differential expression of gene following drug perturbation
Measurement: gene expression by RNA-seq

Increased expression (43):
- RPL37A (ribosomal protein L37a)
- MYL6 (myosin light chain 6)
- IRAK1 (interleukin 1 receptor associated kinase 1)
- TUBB (tubulin beta class I)
- RRP9 (ribosomal RNA processing 9, U3 small nucleolar RNA binding protein)
- FAAP20 (FA core complex associated protein 20)
- DCXR (dicarbonyl and L-xylulose reductase)
- TIMP1 (TIMP metallopeptidase inhibitor 1)
- URGCP-MRPS24 (URGCP-MRPS24 readthrough)
- PKMYT1 (protein kinase, membrane associated tyrosine/threonine 1)
- RPL41 (ribosomal protein L41)
- TRMT112 (tRNA methyltransferase activator subunit 11-2)
- PCOLCE (procollagen C-endopeptidase enhancer)
- S100A2 (S100 calcium binding protein A2)
- SMAD5 (SMAD family member 5)
- S100A6 (S100 calcium binding protein A6)
- ABHD14B (abhydrolase domain containing 14B)
- RPL18 (ribosomal protein L18)
- GAPDH (glyceraldehyde-3-phosphate dehydrogenase)
- KRT17 (keratin 17)
- OXLD1 (oxidoreductase like domain containing 1)
- VPS72 (vacuolar protein sorting 72 homolog)
- S100A9 (S100 calcium binding protein A9)
- MAPKAPK2 (MAPK activated protein kinase 2)
- NDUFA13 (NADH:ubiquinone oxidoreductase subunit A13)
- FBXW5 (F-box and WD repeat domain containing 5)
- WASF2 (WASP family member 2)
- PMEPA1 (prostate transmembrane protein, androgen induced 1)
- LMNA (lamin A/C)
- HSPB1 (heat shock protein family B (small) member 1)
- SEC61A1 (SEC61 translocon subunit alpha 1)
- BOK (BCL2 family apoptosis regulator BOK)
- GPC1 (glypican 1)
- MFGE8 (milk fat globule EGF and factor V/VIII domain containing)
- PNKP (polynucleotide kinase 3'-phosphatase)
- SELENOM (selenoprotein M)
- SCAND1 (SCAN domain containing 1)
- LIMK2 (LIM domain kinase 2)
- RHBDD3 (rhomboid domain containing 3)
- NT5DC2 (5'-nucleotidase domain containing 2)
- PSMG3 (proteasome assembly chaperone 3)
- HSD17B10 (hydroxysteroid 17-beta dehydrogenase 10)
- NINJ1 (ninjurin 1)

Decreased expression (179):
RPL9, TYMS, RNF11, NPM1, RPS3A, TPM1, CDKN1B, OXCT1, CAPN2, TUBB6, CCT4, TMEM254, YWHAQ, SUN3, FYTTD1, FDFT1, PTGES3, YWHAZ, POLG2, CDKN3, RPL23, LRRC37B, ERH, SIN3B, RAN,
CAPZA1, UQCRFS1, C12orf75, RPS4X, PCLAF, BAG2, CBX3, MTHFD2, RPS20, CPOX, RTN4, SRSF2, HOXA7, POLR3E, RRM2, NDUFB5, ARMCX2, OSTC, PAPOLA, NBEAL1, WDR48, TPT1, CCNG1, TAF7, ATP5F1E,
GSDME, SLC25A15, FBXO21, PPA1, HINT1, ATP5F1B, B2M, NCBP2AS2, RPL22, SRSF3, BLOC1S6, EIF1, BZW2, ZNF766, COPS2, JKAMP, PPP1CC, COTL1, PCLO, NFKBIA, STMN1, SKA2, TOMM70, PCNA, NOL11,
MAGEA3, CDC42, NAP1L1, TMED10, ACKR3, ST6GALNAC5, RPS23, SMC4, HMGN3, COMMD3-BMI1, ACTR2, HMGN2, DNAJA1, YME1L1, RPL7, MAPK1IP1L, GTF3A, EIF4G2, USP33, TOMM5, OCIAD1, EXOSC10, ATIC, EEF1A1, RPS29,
PARP1, UBP1, MAGEA12, AURKA, BTG3, RPS27A, RPL27A, UHMK1, SRSF5, AK2, RPS8, FKBP1C, VBP1, SUCLG1, CNIH1, AZIN1, MPP3, MCM3, TMED2, KTN1, BNIP2, ENDOG, NAB1, FKBP3, CDCA2,
PID1, EIF5, SAR1A, CDKN2C, RBCK1, PCMT1, CASC3, ALDH9A1, IDH1, ARMC10, EIF3L, PEX5, YWHAG, PYGL, RPS6, UQCRH, RXYLT1, RNF7, GLS2, STYX, AP2B1, ZNF143, ATP5PB, RAB7A, SPRYD7,
NIN, FAM162A, DNMBP, SRFBP1, CKAP2, DEPDC1B, GTF3C6, ATP5PF, RPL5, COA5, AVEN, SMAD2, ZKSCAN5, JPT1, OGFRL1, INTS7, CCNA2, MAP1B, ZFR, SUB1, TOP2A, VEGFA, CSRP2, CMSS1, CYCS,
SPAST, CSE1L, LSM5, NFRKB

Gene set: AA-79-SX47_0.01uM
Dose=0.01uM, 4-[[4-(4-Chlorophenyl)-2-thiazolyl]amino]phenol, Apoptosis Inducers;Sphingosine Kinase Inhibitors targeting VCP, DEGS1, SPHK1, SPHK2 (Novartis, 753704)
Link: https://pubchem.ncbi.nlm.nih.gov/compound/753704
